Gene set: CRCGN008_HEPG2_24H:F10
Species: Homo sapiens
Database: Harmonizome dataset Carcinogenome Chemical Perturbation Carcinogenicity Signatures
Description: DMSO perturbation at 24 h in HEPG2 (Carcinogenome)
Set type: small molecule perturbation
Association: gene-small molecule perturbation associations by differential expression of gene following small molecule perturbation
Measurement: gene expression by L1000 assay

Increased expression (82):
- NMU (neuromedin U)
- MAMLD1 (mastermind like domain containing 1)
- EPHB2 (EPH receptor B2)
- CCDC85B (coiled-coil domain containing 85B)
- BACE2 (beta-secretase 2)
- E2F2 (E2F transcription factor 2)
- SSBP2 (single stranded DNA binding protein 2)
- STXBP2 (syntaxin binding protein 2)
- GPER1 (G protein-coupled estrogen receptor 1)
- CCNF (cyclin F)
- DEFA6 (defensin alpha 6)
- ABHD6 (abhydrolase domain containing 6, acylglycerol lipase)
- CCL2 (C-C motif chemokine ligand 2)
- REG1B (regenerating family member 1 beta)
- DEFA5 (defensin alpha 5)
- BFSP2 (beaded filament structural protein 2)
- HLA-DRA (major histocompatibility complex, class II, DR alpha)
- PRDM11 (PR/SET domain 11)
- KLK1 (kallikrein 1)
- REG3A (regenerating family member 3 alpha)
- DDX42 (DEAD-box helicase 42)
- SLC13A4 (solute carrier family 13 member 4)
- SSX5 (SSX family member 5)
- NOPCHAP1 (NOP protein chaperone 1)
- SHPK (sedoheptulokinase)
- CRYGA (crystallin gamma A)
- USP6NL (USP6 N-terminal like)
- CASP10 (caspase 10)
- AK8 (adenylate kinase 8)
- CCDC87 (coiled-coil domain containing 87)
- GUCY2D (guanylate cyclase 2D, retinal)
- EPHA3 (EPH receptor A3)
- ADAM11 (ADAM metallopeptidase domain 11)
- DHDDS (dehydrodolichyl diphosphate synthase subunit)
- CDKN2C (cyclin dependent kinase inhibitor 2C)
- NRL (neural retina leucine zipper)
- LOC122526780 (uncharacterized LOC122526780)
- NDST3 (N-deacetylase and N-sulfotransferase 3)
- PYY (peptide YY)
- ATOH1 (atonal bHLH transcription factor 1)
- KIF20A (kinesin family member 20A)
- NANOS2 (nanos C2HC-type zinc finger 2)
- TEC (tec protein tyrosine kinase)
- AXIN1 (axin 1)
- HMGN2 (high mobility group nucleosomal binding domain 2)
- CACNA1F (calcium voltage-gated channel subunit alpha1 F)
- SLC6A5 (solute carrier family 6 member 5)
- NEUROD2 (neuronal differentiation 2)
- CRK (CRK proto-oncogene, adaptor protein)
- GALNT8 (polypeptide N-acetylgalactosaminyltransferase 8)
- SYNGR4 (synaptogyrin 4)
- FFAR3 (free fatty acid receptor 3)
- DCLRE1B (DNA cross-link repair 1B)
- NEUROD1 (neuronal differentiation 1)
- CELA3A (chymotrypsin like elastase 3A)
- EHMT1 (euchromatic histone lysine methyltransferase 1)
- HBD (hemoglobin subunit delta)
- VWA7 (von Willebrand factor A domain containing 7)
- KCNC4 (potassium voltage-gated channel subfamily C member 4)
- GJD2 (gap junction protein delta 2)
- PDE6A (phosphodiesterase 6A)
- INSL5 (insulin like 5)
- GUK1 (guanylate kinase 1)
- TNFSF9 (TNF superfamily member 9)
- CLCA1 (chloride channel accessory 1)
- MROH7 (maestro heat like repeat family member 7)
- PFKFB4 (6-phosphofructo-2-kinase/fructose-2,6-biphosphatase 4)
- CHRM2 (cholinergic receptor muscarinic 2)
- GLRA2 (glycine receptor alpha 2)
- ARSL (arylsulfatase L)
- SLC6A13 (solute carrier family 6 member 13)
- GCG (glucagon)
- MUC2 (mucin 2, oligomeric mucus/gel-forming)
- REG1A (regenerating family member 1 alpha)
- P2RX2 (purinergic receptor P2X 2)
- KHDRBS2 (KH RNA binding domain containing, signal transduction associated 2)
- BMP8B (bone morphogenetic protein 8b)
- FPGS (folylpolyglutamate synthase)
- AJAP1 (adherens junctions associated protein 1)
- EVL (Enah/Vasp-like)
- DNAH2 (dynein axonemal heavy chain 2)
- NEUROG1 (neurogenin 1)

Decreased expression (24):
ACAA1 SLC35F2 LDHD HSD17B11 GTPBP8 TLCD3A CCNB2 HLA-DMA ZNF586 ANKRD10 OXA1L ERC2 PSMD2 DDX3Y TXNDC9 REEP5 CD58 DYNC1LI2 MTA1 PLA2G15 APOBEC3C MAP4K4 BCAS1 AKAP13
